Organism: Homo sapiens
Source: Harmonizome dataset LINCS L1000 CMAP CRISPR Knockout Consensus Signatures
Set type: gene perturbation
Association: gene-gene associations by differential expression of gene A following perturbation of gene B
Measurement: gene expression by L1000 assay

Increased expression (250):
CXCL9, CA2, HACD3, MMP9, SFRP1, PCP4, HLA-B, KIF20A, ADAMDEC1, IPO13, KDM5D, FBN2, HMGN3, NXN, PSRC1, COL4A5, MEST, OLFM1, MYBPC1, PDGFC, DUSP5, CNPY3, HERPUD1, CXCL10, YKT6,
GTSE1, TXLNA, HLA-C, BMP4, CCN3, SULT1C2, RTN2, COG7, HYOU1, RRBP1, ZMYND8, CD14, CEACAM1, DNAJB6, IRS1, CADM1, ANOS1, DKFZP586I1420, ALAS1, EIF1AY, DNAJA3, KIF14, BUB1B, COL4A6, TDO2,
P4HB, AMIGO2, CYP27B1, MEIS2, FN1, PAFAH1B1, TIMP3, MBOAT7, GJA1, TNFSF10, CCL8, JCHAIN, KANK1, CD44, CTSH, FGL2, RBM47, PON3, CD320, SUB1, MOSPD1, MATN2, MEF2C, SEMA3C, POSTN,
CHI3L1, LTF, SPRY1, SPARCL1, ACADVL, RPS4Y1, IRAG2, VPREB3, APOD, KIF11, HLA-F, NCAM1, UGCG, MYOF, DLGAP5, ELANE, ATP2B4, SCGB2A1, RERE, LMNB2, ASPM, COCH, OGDH, CCNF, PAX5,
ENTREP1, CA3, SLC2A5, NUCB1, CITED2, CLEC2B, GPX3, RXRA, BLNK, FTH1, ADAM28, TBC1D9B, SCGB2A2, CD38, SLIT2, SLC2A6, GNA11, MMP2, KIF18B, RNF130, DHDDS, EHD2, ST6GAL1, SPRY2, PEG10,
PPP1R1A, CYP11B1, SLC47A1, FOXM1, NUSAP1, C1QA, ADIPOR2, CD163, CD55, IRAK1, POU2AF1, ANKRD36, PIAS3, SLC24A3, RIMS3, SGK1, MYL2, RIMS2, FHL1, FOXN3, CAV1, LY6E, C1QB, PADI2, GYS1,
USP22, RBPMS, NTS, PLK2, TNS3, CCL2, CEP55, KDELR3, TNFRSF17, TUFT1, USP32P2, FADS1, TRAK1, VAMP1, HLA-E, MAOA, DPP8, FABP4, RBM26, NISCH, PIP5K1B, KPNA6, PTGER3, C3, PTCH1,
TGFBI, LSS, PSMD2, CDC34, CENPE, FBXO5, SYNM, HSPB6, ACTN4, HSD3B2, TLN1, PFKFB3, TARDBP, LDLR, ENPP4, ABCC10, ARG1, MAN2A1, ITGAM, TUBA4A, TGFB1, DNMT1, SLC39A14, PDE4A, TNNT1,
PAX6, GPRC5B, SUPV3L1, CP, KCNMB1, CCNL2, PFKM, SIK1, ANP32E, APMAP, SCD, TTN, SNCA, FASN, REEP1, NAMPT, IFITM3, DHCR7, CCL19, HMGCS1, ARID1A, KIAA0930, CDC20, ASPH, SHOX2,
ARG2, ISCA1, MSRA, ACO1, UBE2S, FAM30A, DES, CDC42BPB, CITED1, PXN, HECA, ZFAND5, TMEM41B, GZMK, GOLM1, COQ10B, BCHE, IDO1, SLC25A36, RGS13, PTP4A3, MCM2, FAM193B, H1-2, CYP17A1

Decreased expression (249):
XIC, BAMBI, AQP3, FGFR3, SLC1A1, SLC4A4, ID4, NEBL, CRIP1, AGR2, MAGEA3, ALDH1A2, TSPAN8, MAL, PDZK1IP1, CXCL8, ADIRF, GSTZ1, CDH1, S100A7, NEDD9, KRT18, TM4SF1, TMEM100, GATM,
TOX3, DHRS2, S100A10, SSBP2, ERBB2, DNAJC12, COL14A1, ELF3, HSD17B8, LMCD1, MMD, RRS1, COMP, SOX9, GLIPR1, TCIM, CTSW, CHN2, AKAP12, TOM1L1, COBL, PNMA1, RAMP1, ANXA11, ELF1,
GMDS, HSPA8, DAXX, ERAP2, ICAM2, TCTN1, LCN2, DDX11, TPPP3, SPOCK2, INHBA, PDLIM2, RNPS1, CARHSP1, SEMA5A, FABP5, FAIM, HILPDA, TNFAIP6, SLC35A3, MAGEA12, GATA3, EGR3, SMAD3, CDS1,
LYPLA1, QDPR, NUDT9, MMP7, PTGES, STEAP1, SLC16A6, DACH1, RASGRP1, TUBB2A, LEPR, MRTFB, CXCL6, JPT2, YWHAQ, PI3, MAGI2, UTP14A, CLNS1A, COXFA4L2, ESD, GPM6A, IMPDH2, DSP, TACSTD2,
PITX3, CAST, PLBD1, DMAC2L, TARP, PPP3CA, RRAD, CD3D, MOCOS, TMEM47, COL9A3, ZNF652, EPCAM, CYFIP2, IGFBP2, WNT5A, CFDP1, SLC16A4, ADAM10, PREPL, DNM1L, MED1, CASP4, LIMCH1, RPP40,
REG1A, HSPA1A, SYBU, PRUNE2, ACTA2, HNMT, PLA2G12A, ITGBL1, ISLR, PFKP, SLC16A5, WASHC4, DNAJC6, ACOT7, TSPAN1, TSC22D1, SERPINB6, TMC5, TAC1, ADAMTS1, TP53, ATP9A, ADO, GDF15, S100P,
IL33R, PHLDA1, JAM3, REG3A, FANCA, SRGN, WASHC3, CCNI, UBE2I, DDX10, TCF7, SKIC8, DCTPP1, SLC3A1, S100A14, SMC1A, GALNT12, ARPC1B, ALDH1A3, RASIP1, SPTAN1, GRAMD1C, DDIT4, RCAN1, OSBPL8,
BGN, NUDT1, BID, RNASET2, PJA1, PLAT, HSP90B2P, FLRT3, ENG, WLS, AIMP2, ARHGEF2, NUBPL, CIAO3, CIB1, FBLN5, SIRT5, ECI2, MCAM, LSM5, RIPOR2, DAPK1, BPHL, MAN1C1, EIF5A,
EIF4EBP1, ZEB2, ETS2, ADD3, TNFRSF12A, MIPEP, LACTB2, CRYBG1, LYRM4, SMAD6, AUTS2, CD52, ATP5MC2, PKP2, PENK, PCSK1, DET1, ALDOA, CD1E, TP53BP1, NAP1L3, CEMIP, AGT, VWF, ZYX,
PRKCH, FEZ2, GNAQ, UQCRC2, B3GNT1, NUP37, MMP12, LCMT1, ITK, RPA3, COL3A1, EGR2, OXA1L, DRC9, HTRA2, DPEP1, LGR5, KNOP1, FXYD2, KRT17, PGAP3, ATF3, IGFBP6, MYO1C

Gene list: CORO1A
coronin, actin binding protein, 1A. This gene encodes a member of the WD repeat protein family. WD repeats are minimally conserved regions of approximately 40 amino acids typically bracketed by gly-his and trp-asp (GH-WD), which may facilitate formation of heterotrimeric or multiprotein complexes. Members of this family are involved in a variety of cellular processes, including cell cycle progression, signal transduction, apoptosis, and gene regulation. Alternative splicing results in multiple transcript variants. A related pseudogene has been defined on chromosome 16. [provided by RefSeq, Sep 2010] (NCBI Entrez Gene Database, 11151)
Link: https://ncbi.nlm.nih.gov/gene/11151
